Organism: Homo sapiens
Source: Harmonizome dataset CM4AI KOLF21J CRISPRi Gene Perturbation Atlas
Set type: gene perturbation
Association: gene-gene perturbation associations by differential expression of gene A following perturbation of gene B
Measurement: gene expression by RNA-seq

Increased expression (247):
NTRK1, SERPINA11, ENTHD1, HEATR9, FOXA1, SYNPO2L, OR10A6, C8orf48, SLC25A41, SKOR1, GFAP, XCL1, GIP, MS4A4E, SIX2, LAPTM5, HMGCLL1, RNF17, ABCC9, INHBC, LURAP1L, TNFRSF13B, CLEC12A, SLC6A4, UCN,
RSPO1, MUSK, OC90, GMNC, HBZ, CRYGB, ATOH1, SPACA3, SPACA5, SLC10A5, SLC10A6, KRTAP5-2, KRTAP4-1, PLK5, NEUROG3, SSTR3, C19orf67, SHCBP1L, MYOM3, STRA8, IRS4, GNAT3, TNS4, GLRA3, KHDC3L,
ACVRL1, CYP4B1, SPATA31F1, SLC7A13, ZAR1, SOHLH1, SPI1, FFAR1, STMN4, KRT86, SRPK3, IMPG2, KL, LTF, TMEM275, PLAAT4, EPCIP, SPEGNB, CALHM4, IHO1, MEIOSIN, DUSP29, H2BC3, FLACC1, TAFA3,
AJM1, CCN5, DLK1, PABPC1L2B, CLDN2, TUBA3D, ARL5C, GGT5, GGT6, OASL, RAB44, ACOT8, MICAL2, FAM3D, TBX20, MAGEB1, TRIM63, ARHGAP15, CELA2A, PIWIL1, PIWIL3, TLR1, NHLRC4, SCRT1, GOLGA7B,
LDHAL6B, HPR, EDAR, NRN1, PIK3R6, KLK2, EGR4, FOSB, HSPB9, KISS1, MS4A1, BCO1, HS3ST6, FNDC1, LRRC15, CARD6, PRSS38, HHIPL2, CHRM4, ITGA11, AQP10, PXT1, FUT5, POU3F2, PMP2,
VWA3B, SERPINB11, S100A14, DRD2, KLHL41, SLC7A9, ODF4, OR1M1, SLC32A1, TNR, HCRT, RGSL1, CABP5, PCDHGB4, CCDC184, KRTAP5-10, P2RY13, CYP8B1, MR1, MUCL1, TCIRG1, CDCP2, OR52N4, RP1, DKK1,
CACNG3, GPR62, LY6G6C, PASD1, APOC4, DCST1, DBH, EIF4E1B, CFI, PITX1, R3HDML, HIGD1C, OR5A2, GPT, KCNA5, MMP12, HMGB4, HEPN1, CSF1R, CLEC1A, PADI3, TTC36, CD27, NYX, MSMP,
SYTL5, LDLRAD1, CYP3A43, GPR68, DMRTA1, SHISA7, SPATA32, SLC26A3, ZSCAN22, CXCL3, AAMP, TRIM72, CAB39L, ADNP, EAF1, CYP27C1, B3GNT3, CACNG2, SBF1, SPSB1, CEP57L1, KLHL28, FAM120AOS, CAMK2G, ITPRIPL1,
DMTF1, MAPKAPK5, CRMP1, ZNF792, AZU1, DNAJC27, EXOG, N4BP2, TM9SF2, PPP1R3B, SORCS3, TMEM179, COL11A2, KCTD20, RAD51B, CMTM3, SLC1A5, SPIN1, P2RY14, WFIKKN1, CINP, LAS1L, TSPO, LRGUK, EGR1,
ARHGEF7, SETDB1, H2BC18, MSANTD4, CATSPERB, ZBED8, CRTC3, IL34, TMEM276, LARP4, HECTD2, PPRC1, EIF4G3, GIN1, ANKRD9, USO1, SHKBP1, TCP11L2, OLA1, MICU1, GPC3, FZD5

Decreased expression (124):
PDIA4 TGM1 IQCJ DNAJB2 MAPK8IP2 ARHGEF33 PSORS1C1 MAPK15 OR10AG1 ZMYND15 SYT15 NBPF9 C4orf50 PADI2 IL17D NPPC ALYREF CHRNG KCNE1 CHRND SHE ATP1A4 USH1G EMCN NLRP10
CCDC13 CD36 KCND3 BAIAP3 F2RL2 LOC122526780 NDNF CCNA1 FERMT3 TIGD2 TMEM238L TTBK1 SPMIP3 ROPN1L CAGE1 NFATC1 SHISA8 MLN HYCC2 ZNF563 ANO9 PGAM2 MRPL43 ZNF235 MT1H
PDCD10 NDUFB4 OAF TBX15 PITPNM2 DCLK3 OVCH2 BBS7 TGFB1I1 CAVIN4 HS6ST1 TOR3A KAZN TADA2B SSBP3 RANBP3L B3GALT1 DPF1 USP6 CDH20 CDKL2 KLF11 HAT1 NOXRED1 ARFGAP1
RPL8 EEF1E1 NOP58 SLC47A1 ZNF668 PGLS COLEC11 TAF3 EMILIN2 C1QTNF6 LCK TNFRSF12A S1PR5 ACTN4 BAX WDR7 ZNF524 WDR76 METRN RHEB RGS9 GPATCH2L CXorf38 EGLN1 HSPE1
XYLB RPP40 CADM3 HADH NR2F6 UBFD1 USP3 SURF2 UBE2G2 KCNJ8 INO80C MCF2 LATS2 MT1G TRMT10A CHCHD4 ESPN SLC34A2 EIF4H PLA2G4B TFAP2E SLC67A1 GFOD2 POLR3H

Gene list: ALKBH2
alkB, alkylation repair homolog 2 (E. coli). The Escherichia coli AlkB protein protects against the cytotoxicity of methylating agents by repair of the specific DNA lesions generated in single-stranded DNA. ALKBH2 and ALKBH3 (MIM 610603) are E. coli AlkB homologs that catalyze the removal of 1-methyladenine and 3-methylcytosine (Duncan et al., 2002 [PubMed 12486230]).[supplied by OMIM, Mar 2008] (NCBI Entrez Gene Database, 121642)
